Organism: Homo sapiens
Source: Enrichr library LINCS L1000 Chem Pert Consensus Sigs
Set type: genes differentially expressed after treatment with a drug or compound
Resource: https://maayanlab.cloud/sigcom-lincs/#/Download

Up-regulated or higher (249):
ACOT9, ACTA2, ACTG2, ADA, ADAMDEC1, ADAMTS1, ADH1B, AKAP12, AKR1B1, ALDH1A3, ANXA1, AOC3, ARAP3, ARHGDIB, ARPC3, ASPH, BCAT1, BHLHE41, BID, BOP1, BST2, C3, C7, CAP1, CARMIL1,
CAVIN1, CBR3, CCL18, CCL2, CCL5, CCN1, CCNA2, CCNB1, CCND1, CD14, CD52, CDC123, CDC20, CDC42EP3, CDC42SE1, CDCP1, CDKN3, CFD, CHIT1, CIAO1, CITED2, CNN1, CS, CSGALNACT1, CSRP1,
CSTA, CTPS1, CTSC, CTSZ, CXCL1, CYB561, CYP1B1, CYTL1, DEGS1, DEPTOR, DES, DHRS3, DHRS9, DIPK1A, DUSP2, EFEMP1, EHF, EIF2S3, EIF5B, ELK3, EML3, EPB41L1, ERAP2, EREG, EXOSC4,
F3, FABP4, FAM171A1, FBLN1, FBXO21, FHL1, FKBP11, FOSB, FPGS, FTSJ1, FXYD5, G0S2, GABRE, GALNT14, GAS1, GBP1, GBP2, GFPT2, GLIPR1, GNA11, GNAS, GNG12, GNPTAB, GOLM1, GPD1L,
GPRC5A, GRWD1, GSDME, GSR, HEATR1, HEG1, HOXA5, HOXC6, HSPA8, IFI16, IFI44, IFI44L, IFITM3, IGFBP6, IL1A, IL1B, IL7R, INHBA, JAK1, JPT1, KCTD12, KIF20A, KIF2C, KMO, KRT18,
KRT19, KRT7, KYNU, L1CAM, LAMB1, LIMCH1, LITAF, LPL, LRRN3, LXN, LYN, MAGEA3, MAGEA6, MAN1C1, MCAM, MCM10, MECOM, MEIS2, METRN, MGP, MKNK2, MLXIP, MMD, MMP12, MN1,
MOCOS, MRPL12, MS4A1, MYCBP, MYH11, NBN, NDC1, NELL2, NETO2, NMU, NOP16, NOP56, NPM1, NRIP1, NUP85, NVL, OAS1, OAS2, OGFOD1, P2RX5, P2RY2, PADI3, PARP2, PCNA, PDE10A,
PDE8B, PDSS1, PEX11A, PFKFB3, PFKP, PHACTR1, PIP, PITX1, PLAT, PLEK2, PLK1, PLN, PMEPA1, POLR2I, POSTN, PPP1R1A, PRAME, PRKAR2B, PRKCD, PSCA, PTGIS, RAB5C, RAC2, RARRES1, RBM34,
RCN1, RFC5, RFX5, RGS13, RIN2, RPF1, RPP38, RPRD2, RRM2, RRS1, S100A10, S100A2, S100A8, S100A9, SAMHD1, SEMA3C, SERPINE2, SERPING1, SLC12A8, SLC3A1, SLC7A7, SLPI, SMAD3, SMC1A, SORBS1,
SRGN, SRSF7, TBC1D1, TFPI2, TGM2, THAP11, TLR4, TMEM164, TMEM223, TMEM47, TNFAIP3, TPM2, TPM4, TRIM14, TRIP10, TRIP13, TSPAN1, TXNDC9, WSB2, WT1, WWC1, YME1L1, YWHAB, ZNF22

Down-regulated or lower (244):
ABCB6, ABHD3, ACKR3, ACO2, AGT, AHSG, AKR1C1, AKR1C3, ALDH6A1, AMBP, ANGPTL2, ANKRA2, ANKRD10, ANKRD12, APLP2, APOA2, APOC2, APOLD1, APOM, AQP1, ARG1, ARID4B, ASCL1, ATP2A3, ATP6V1A,
ATP7A, AVL9, AZGP1, BAD, BBOX1, BCAS1, BEX1, BTBD3, C4BPA, CA2, CAPN3, CCDC92, CCNL2, CD55, CDH1, CDK5RAP3, CDSN, CHI3L2, CHIC2, CHMP4A, CLCN3, CLDN10, CLDND1, CLIC4, CLU,
COBL, COL15A1, COL18A1, COL3A1, COQ8A, CPE, CPS1, CTSV, CYB5R1, CYP4F3, DLK1, DNAJA3, DNAJB14, DNAJB6, DNAJC12, DNM1, DOK5, DSC1, DSG1, DSP, DST, DYNC1LI2, EFNB2, ELF5, ENOPH1,
ENPP1, ENPP2, ENPP4, ENTPD1, EPCAM, ETV1, EXPH5, FABP7, FBLN2, FBN1, FBXL12, FCGRT, FGF13, FGFR3, FIS1, FKBP1B, FLG, FOXN3, FRY, FXYD3, FZD5, GAS2, GHITM, GJB1, GLO1,
GLUD1, GPR37, GREB1, GRIA2, GSTA4, HAL, HELLS, HLF, HMG20B, HNMT, HPN, IKZF1, IMPA2, INSR, IRS1, IRS2, ITFG1, ITIH2, ITPKB, KCNJ2, KDM5D, KLK11, KLK5, KLK6, KLK7,
KLK8, KRAS, KRT1, KRT2, KRT23, LDLRAD4, LGR4, LIPC, LRIG1, LSM5, LY6G6C, MAN2A1, MAOB, MAP7, MAPK6, MFAP2, MINPP1, MME, MMP11, MST1, MTCL1, MUC5B, MYH10, NFAT5, NID1,
NOTCH1, NOVA1, NPIPA1, NPIPB3, NRCAM, NT5E, P2RY14, P4HTM, PADI2, PAH, PBX3, PCK2, PCSK1, PCSK1N, PCSK6, PDGFC, PEG3, PER2, PILRB, PLEKHB1, PRUNE2, PTP4A3, PTPRN2, QPCT, RAB40B,
RAPGEF2, RASGRP1, RBBP8, RCAN1, RELB, RETREG1, REV3L, RPS4Y1, RYBP, S100P, SATB2, SCAND1, SCGB1D2, SCGB2A1, SCGB2A2, SCGN, SCUBE2, SELENOP, SERF2, SERPINA1, SERPINA5, SERPINA6, SERPINF2, SERPINI1, SH3BGRL,
SH3YL1, SIK3, SIRT1, SLC16A6, SLC17A3, SLC2A10, SLC39A14, SLC47A1, SLK, SMPDL3A, SOX9, SPINK4, SPINK5, SPON2, SPRY1, ST13, ST18, STC2, SYT1, TACSTD2, TCF12, TCIM, TCTN1, TFF3, TFPI,
TFR2, TM9SF3, TMEM176A, TMEM176B, TMEM260, TNFAIP6, TNFRSF21, TPP1, TPPP3, TUBB2A, TXNIP, TYRP1, UGT2B15, VPS41, VSNL1, WDFY3, YIPF6, ZBTB20, ZSCAN18

Gene list: Acitretin
